Set: Sparc Deficiency mouse GSE13402 sample 551
Species: Mus musculus
Database: Enrichr library Gene Perturbations from GEO
Study: GSE13402
Set type: genes differentially expressed after knockdown, knockout, mutation or overexpression of the named gene
Resource: http://www.ncbi.nlm.nih.gov/geo/

Up-regulated or higher (249):
2310043M15Rik, 2700079J08Rik, Abca8a, Ackr3, Adam9, Adamts4, AI956758, Aldh3a1, Anapc13, Ankrd24, Atp1a2, Atp5f1e, Atp5me, Atp5mf, Atp5mk, Atp6ap2, B230354K17Rik, BC094435, Bex1, Bhlhb9, Btg1, C4b, C78339, Cadm1, Cadps,
Calm1, Calr, Cd164, Cd24a, Cdipt, Cdk16, Cfl1, Chchd10, Chgb, Cilp, Ckb, Clu, Cmip, Cnn3, Cntd1, Col3a1, Col4a1, Col4a2, Col4a4, Cox17, Cox5b, Cox6b1, Cox6c, Coxfa4, Crim1,
Cryaa, Cryab, Cryba1, Crybb1, Crybb3, Crygb, Crygd, Crygf, Crygs, Cst3, Cxcl14, Dct, Ddah1, Degs1, Dek, Dmrta2, Dner, Dpysl2, Dvl1, Efemp1, Egr1, Elob, Emc10, Epc2, Erdr1x,
Ero1a, F2r, Fam13b, Fam169a, Flrt2, Gcsh, Gfap, Glul, Glycam1, Gm10268, Gm10335, Gm13363, GM19420, Gm19579, GM20253, Gm3150, GM3601, Gm4076, Gm7536, Gm9790, Gngt1, Gpm6a, Grina, Grn, Hba-a1,
Hbb-b1, Hexa, Hint1, Hmgcs1, Hnrnpa0, Hnrnpa2b1, Hnrnpa3, Hnrnph2, Hnrnpul1, Ifitm3, Igf1, Igip, Ildr2, Itga6, Ivns1abp, Kcna5, Klf9, Kxd1, Lamtor3, Laptm4b, Larp4b, Lgals1, Lin7a, LOC100503721, LOC100505062,
LOC269472, Lum, Macroh2a1, Marchf6, Mff, Mgll, Mir124-2hg, Mlana, Morf4l1-ps1, Mycbp2, Myh1, Myh3, Mylpf, Ndfip1, Ndrg4, Ndufa1, Ndufa13, Ndufa2, Ndufa3, Ndufa5, Ndufb3, Ndufb7, Ndufc1, Ndufv3, Neurod1,
Nop10, Npl, Nrcam, Nxpe4, Oat, Olfml3, Pabpn1, Pacsin1, Parm1, Pbxip1, Pcolce, Pcp4, Pdcd4, Pdgfrb, Pdpn, Pgd, Piezo1, Pitpnm1, Plec, Pmel, Podn, Polr2l, Porcn, Postn, Ppp2r1a,
Prkaca, Pros1, Prpf19, Psat1, Ptprf, Pxdn, Rfwd3, Rnf152, Rnf180, Romo1, Rpgrip1, Rpl10, Rpl11, Rpl27, Rpl3, Rpl31-ps17, Rpl34, Rpl36, Rpl36a, Rpl37a, Rpl38, Rplp2, Rps11, Rps15, Rps21,
Rps26, Rps27rt, Rps28, Rps29, S100a11, S100a6, S1pr3, Sec16a, Selenop, Selenow, Sem1, Serping1, Shisa4, Slc12a2, Slc16a12, Slc2a1, Slc38a2, Slc39a1, Slirp, Snap25, Snhg6, Snhg8, Snord104, Snrpd2, Snrpe,
Socs3, Stmn3, Sulf1, Tacr3, Tdg, Timp1, Tmbim6, Tmem130, Tmem176a, Tmem176b, Tmem256, Tmem51, Tmem98, Tnfrsf1a, Tnnc2, Ttc13, Tuba1a, Tuba1b, Tyrp1, Ubc, Uqcr11, Vit, Vps37c, Zfp593os

Down-regulated or lower (351):
1600020E01Rik 1810009A15Rik A930036K24Rik Acta1 Actc1 Adh1 Aga Aimp1 Akr1a1 Akr1b1 Alad Aldh1a1 Aldh1a7 Anxa5 Ap2s1 Ap3s1 Appl2 Aqp1 Arf1 Arhgap24 Arl3 Arln Arpc2 Arsi Asprv1
Atp2a1 Atp5f1c Atp5f1d Atp5mc3 Atp6v0d1 Atp6v0e2 BC031181 Bccip Bfsp1 Bfsp2 Bloc1s2 Bloc1s5 Bnip3 Bnip3l Bod1 Brk1 Bsg Bud31 C1qbp Ca14 Ca2 Ca3 Cadps2 Caprin2 Carhsp1
Casq1 Ccdc126 Ccdc90b Ccn2 Cct2 Cct5 Cct7 Cdh1 Cdkn1c Cela1 Cetn2 Chrac1 Ckm Cks1b Clta Col1a2 Col6a3 Cope Cox19 Cox7a2l Crtap Crybb2 Crygn Csde1 Csrp2
Cyc1 Dcn Dhx32 Dkk3 Dnajb2 Dnajc8 Dnase2b Dnpep Dpcd Dpy30 Dstn Dusp1 Rho Ecrg4 Eef1g Eif3b Eif3f Eif3g Eif3h Eif3i Eif4a2 Eif5a Emc2 Emg1 Eno1b
Eno3 Ergic3 Etfb Fam89a Fat1 Fez2 Fh1 Fis1 Fmod Folr1 Frem2 Fstl1 Ftl1 Gapdh Gclc Glrx5 Gm10709 Gm12191 Gm12508 Gm14419 Gm16374 Gm5526 Gm5805 Gm6788 Gnat2
Gng5 Gpx1 Grifin Grpel1 Gss Gsta4 Gstm1 Gstm2 Gstm5 Gsto1 Gstp1 Guca1a Guca1b Guk1 H3f3a H3f5 Hagh Hfe Hk2 Hmgb3 Hmgn2-ps1 Hmgn3 Hmox2 Hpf1 Hsd17b10
Hsp90ab1 Hsp90b1 Hspb1 Hspd1 Htra1 Dap Idh3g Ifi27 Ifit1bl1 Igkv6-23 Ing2 Irs1 Isca2 Iscu Kpna2 Krt12 Krt5 Krt6b Lama2 Laptm4a Ldha Lim2 Limch1 LOC100044627 LOC100503055
LOC100504949 Lpl Lrpap1 Lsm4 Mab21l1 Mcfd2 Med10 Mgarp Mmadhc Mocs2 Mrpl22 Mrpl28 Myl1 Naca Napa Naxd Naxe Nckap1 Ndrg1 Ndufa9 Ndufs2 Ndufs8 Ndufv2 Npnt Nsfl1c
Nt5dc2 Oaz1-ps Ogfod3 Opn1sw Paip2 Park7 Pcnp Pde6g Pdhb Pea15a Pebp1 Pgam2 Pgk1 Pgrmc1 Phgdh Pigp Pla2g4a Plaat3 Pnp Polr1d Ppa1 Ppp1ca Prdx2 Prdx5 Prmt1
Prmt2 Prox1os Prxl2b Psma5 Psmb5 Psmb6 Psmb7 Psmc3 Psmc5 Psmd14 Ptgds Ptma Ptms Pygl Rac1 Rack1 Rasl11b Rcan1 Rcn3 Rcvrn Rdh12 Reep6 Rexo2 Rheb Rnf145
Rnf187 Rnf7 Rom1 Rpl10a Rpl13 Rpl13a Rpl26 Rpl27a Rpl31 Rpl35a Rpl4 Rpl41 Rpl5 Rpl6 Rpl7 Rpl7a Rpl8 Rplp0 Rps10 Rps18-ps6 Rps3 Rps3a1 Rps4x Rps5 Rps6-ps4
Rps7 Rps8 Rpsa Rsph3b Rtbdn Rtca S100a16 Sar1a Sar1b Sbspon Sdf2 Sdhb Selenbp1 Serf2 Sf3a2 Slc15a2 Slc25a3 Slc25a5 Slc35b1 Slc3a2 Smco3 Snhg12 Snrpn Snx3 Spag5
Sparc Spcs2 Spon2 Sptan1 Srp14 Srsf9 Ssna1 Stub1 Stx16 Suclg1 Suclg2 Sumo2 Susd2 Svbp Swi5 Tacc2 Taldo1 Tbcb Tbcd Tcap Tceal8 Tceal9 Tcp1 Tcp11 Tdrd7
Tecr Timm13 Timm23 Tmed1 Tmem37 Tmem50a Tmem9b Tpi1 Tppp3 Tprg1l Trim17 Ttr Tubb5 Txndc12 Uchl1 Ufc1 Unc119 Uqcrc1 Vdac2 Vim Vps28 Vti1b Vtn Xist Ybx1
Zbtb8b
